Organism: Mus musculus
Source: Enrichr library TF-LOF Expression from GEO (part 1 of 2)
Set type: genes differentially expressed after knockdown, knockout, mutation or overexpression of the named gene
Resource: http://www.ncbi.nlm.nih.gov/geo/

Up-regulated or higher (4918):
Plcg2, Nceh1, Lrba, Brca2, Mapre2, Snapin, Rpia, Ifit1, Pxk, Nono, Fkbp1b, Tap2, 6030487A22Rik, Smarcb1, BC017643, Chac1, Wbp1, Marchf6, Tox, Snhg16, Rarg, Sap18, Lyve1, Aida, Ap1s2,
Nyx, Gtf2ird2, Smarca5, Ncbp3, Pcgf6, Sele, Trpv2, Rad21, Nptn, Dcp2, Pfdn2, Zfp667, Klf2, Dhx36, Vamp2, Nos1ap, Phb2, Ptprn, 9530029O12Rik, Tubgcp4, Cd53, Nap1l4, BM238390, Mtf2, Treml2,
Adss1, Blvrb, Pex10, Slc27a4, BM202580, BB555654, Elp1, Pex6, Psmg2, Chml, Il10rb, 0710001A04Rik, Tpd52l2, Cyb5r1, Frmd4b, Parvg, Ppm1e, Gatad1, Xxylt1, Rapgef6, Hdac2, Macroh2a1, BB800733, Cd37, Sec23a,
Acer2, Parp12, Sulf2, 2410004B18Rik, Fam222a, Pnpo, Manf, BB325257, Med16, BB481761, Ak4, Arpc5, Ccdc86, Btg1, Bag3, Zbtb7a, Itih1, Uba2, Slc18a2, Zfp715, Tor1aip1, Pim3, Kif2c, Arhgef39, Tec,
Pcx, Wdr4, Shroom4, Csk, Nlrp6, Smpdl3a, Ipo4, Srf, Gse1, Dhrs7, Fancf, Flt1, BE948730, Chic1, AW108310, Noc2l, Atp23, Ly6h, BM221121, H2-D1, Esyt1, BG074656, Mib2, Timm9, Ndor1,
Shpk, Noa1, Lilrb4a, AW543723, Tspan3, Rbpj, Zbtb45, Myo10, Pcdh7, Gadd45a, Inpp5a, Mbd1, Pcm1, Thap12, Trip13, Sos1, Casp6, Tubb2a, Pxdn, Atp2b1, Aktip, Smim26, Egln3, BM238331, Cmah, Srek1ip1,
Gatad2a, Hcfc1r1, Foxj3, Myh6, Igfbp4, Cops7b, Gcnt2, BM205987, Rps4l, Atad5, Hnrnpr, Orc6, Znrf2, Mcpt8, Btbd6, Fam241a, Rnaseh2a, AI327318, E130119H09Rik, Spns2, Plekhg5, BE954988, Rin3, Nipbl, Il1rn,
Rab34, Matr3, Mrpl30, Arpc4, Pdia3, Dhrs7b, Aldoc, Plekhm1, LOC269472, Akt1, Rnf10, Rmdn2, Slc35e3, Smyd2, Smug1, BE991737, Nol11, Zfp292, Prdm6, Prickle1, Fgd3, Klf13, Rsf1, Mios, Shtn1,
Hes1, Aldh9a1, BB201205, Tnfaip2, Psg21, Idh3a, Rem2, Asns, Zbtb12, Ccdc66, BB750476, BE953350, Golga5, Cnnm4, Ppp1cc, Rps9, Oxld1, Rps6kb1, Nt5dc3, St3gal1, Gm4596, Vmp1, Eno1b, Npl, Trim47,
Tbc1d15, BG064130, BM201095, Rictor, Pwwp3a, Mindy3, Ctsl, Nab1, B3gnt2, Prkce, Zfp644, Herc2, Atp6v0c, Dnmt3b, Proc, Amer1, Tmem81, Trip6, Grk6, Pimreg, 9230104K21Rik, Adm2, C030026M15Rik, Zmynd11, Flywch2,
Arfrp1, 4930434J08Rik, Smc5, Nav2, Tomm70a, Adcy9, Mief2, Haus3, Ipo11, Mcur1, E230012J19Rik, Atm, Yipf2, Trmt1, Cd93, Vegfa, BB546013, Pebp1, Bmp2, Rab11b, Bzw1, Cenpk, Pkig, Dlat, C030006K11Rik,
Prdm2, Sphk2, Tmem19, Uchl5, Kndc1, Entrep3, Larp7, BB661153, Ctc1, Erlec1, Hmmr, Pik3cd, Aasdhppt, Dtwd1, Sfmbt1, Cisd3, Tex47, Snupn, Tcerg1, C80998, Cxcl2, Slc6a9, B230219D22Rik, Ctsc, Ifi204,
BI320076, Nacc2, Mtrex, Phb1, Prokr1, Vkorc1, Ccnb2, Clu, Tie1, Vps37b, Gda, Yipf5, Retreg2, Inpp5e, Eif3d, Mcl1, Serbp1, Hira, Vps37a, Tubb1, Mpeg1, Naca, Pbxip1, Casp3, Bkgd,
Prkacb, Cnr1, Hoxa5, Nxf1, Tasp1, Celf2, Fbxo33, Tmem134, Hyls1, Ltn1, 2900097C17RIK, Eci2, Fyttd1, Morrbid, Ssx2ip, Cyb561a3, Cenpe, Tmem254, Gtf3c4, Gmppb, Tpd52, Arpp21, St3gal4, Acox1, Ranbp10,
Ifitm3, Vim, Cebpg, Epb41, Rrm2, Ubash3b, Klf6, Pmp22, Abtb3, Myo1c, Xrn2, 1110046J04Rik, Sp7, Lig1, 1438076_AT, Osbpl2, Ackr1, Oas1c, Usp25, Mfsd2b, Anxa5, Prr15, Cep170, Obi1, Phf10,
Pds5a, Atp6ap1, Mfge8, Med12l, Tbc1d8b, Nek1, Upk1a, Nfkbib, Gsk3a, Pih1d1, Cplx2, Lpin2, Wdfy1, Gm10269, Arhgap29, Rnf19a, Pag1, Metrn, Fkbp9, Tgfb1i1, Arl8b, Timm10, Chst12, Hgfac, BB152209,
Cks2, Vps26c, Pik3ap1, Ifi35, Hccs, Zfp322a, Irf7, Snx5, Tada2a, Rasal2, Dynlt1a, Cables2, Tex10, Myl12a, Gmeb1, Gfod1, Rnasek, Abcf2, Qars1, Pi4k2b, Bcl2l13, Cpt2, Telo2, Wdr1, Slc38a1,
AU040876, Rbms2, Gnai2, Slc46a2, Rnf187, Srp14, Mkrn2, Pthlh, Srp72, Fkbp2, Sh3kbp1, Rev1, Selenoo, Sptb, Tmem191, Tor1aip2, Ddx46, Prmt1, Frzb, Tdrd3, Ksr1, Arf3, B230216N24Rik, Ash2l, Srp19,
Inafm1, C87679, Swap70, Tmem127, Armcx6, 4930448K20Rik, Calm1, Acot9, Kdg4, Pim1, Cerk, Pde6d, Slc9a8, Pura, Zfpm1, Arrdc3, Trmt2a, BG064946, Tlcd3b, Pim2, Poli, Slc29a3, Hmgb1, Ranbp17, Kcnab2,
Tgtp2, AI536476, Map3k3, Heatr5b, Rrm1, Coa8, BB009092, Bace1, Snrpd1, Cnst, Trim34a, Tmem131l, Maged2, Clns1a, Septin5, F630007L15Rik, Ift43, Hivep1, BG144029, Ccnl2, Wdr45, Utp6, Pcyt1a, Cep192, Slc36a1,
Ssrp1, Saal1, Anapc5, Brwd1, Uri1, Acp6, Abhd14a, Nudt16l1, Calu, H2-Ab1, Fos, Crtam, AI415636, Smc1a, Map2k5, F5, Srsf11, Psme3ip1, Ifi27l2a, Jak3, Cyfip2, Igf1, AW489535, AV154022, Ndn,
Pom121, Tesc, Suv39h1, Btf3, Vwf, Tpgs2, Panx1, Wdpcp, Flvcr1, Ndrg3, Fads1, Pop1, Mrtfa, Nifk, Xpo7, Dgcr8, Lrp1, Naa40, Optn, Nrp, Corin, Cdk7, Vma12, Dnajc10, 9030201C23Rik, AU042807,
Met, Hgf, Ssbp4, Cyld, Prr5l, Dyrk3, Plaur, Sdf2, Tfdp2, Layn, 1600014C10Rik, P3h2, AI429635, Ebag9, Trappc6a, Tle1, Cab39l, LOC100047957, BB667153, Micu1, BI793615, Ndufa7, 8430419K02Rik, Cnot6l, Anxa4, Jarid2,
Zmat3, Maf, Slc31a1, Enc1, Rogdi, Msantd2, Ccnd2, Slc37a4, Pisd-ps1, Mcub, Kctd18, Plod2, BC018473, Tmem106b, S100a6, Sfr1, Rheb, Kdr, Gid4, Nadk2, Slc20a1, Dkk1, Kbtbd7, Coa5, Iws1,
Dus3l, Rap2c, Litaf, Eif3i, Tmprss3, Csf2rb2, Mela, Atxn7l3b, Axl, Podxl, C1qb, Pptc7, Rtraf, Pcgf5, Tha1, Tfrc, Mrgbp, Fkrp, D4Ertd298e, Eml2, BE993038, Ankrd44, H1f2, Pdlim5, Atp5f1a,
Zbtb33, Kcnk5, Mrpl21, Mettl3, Golm2, Cwf19l2, Kctd12, Gpc4, Uso1, Ttc14, Zfr2, Ndufb8, Ctdsp1, Gdi1, Rgp1, Actn1, Scgn, AV312901, AI661384, Ssr1, Rnf168, Clec7a, Clcn4, Pkp3, Ydjc,
Crxos, Map2k3, Ndufaf4, Pigl, Creld1, Pgap2, Bcl2l1, Fbxo3, Ppp1r3b, Gphr, Cd69, Ifi213, C77540, Prr3, Marcks, Rnf130, Polr2a, Arfgef1, Arg1, Cytip, Cd96, Acadm, Polr1f, Nhlrc2, Trpc1,
Fgl2, Dynlt2b, Tjp1, Ubr2, Pcyt1b, Katnbl1, Angpt1, Dad1, Akr1b1, Saxo6, Fam43a, Cfap119, Sbno1, Hdac8, Hs3st3a1, Eif2b3, Fam98b, Miga1, Gbp8, Nf1, BB024203, Rps3, Mapt, Khdrbs1, Patz1,
Arhgap18, 9030425P06Rik, BB533591, Cyp4x1, Ncf2, Klc1, Cldn12, Csf2rb, Camta1, Xist, Gsta2, Ripor3, Prpf40a, Cacna2d1, Rtl8c, Cth, Thbs1, C3, Sh2d3c, Oser1, Prkaca, 2410006H16Rik, Psmd6, BB224578, Fam13b,
Ahi1, Cfl1, Agpat5, Bptf, Sphk1, BC051628, Ube2s, Tnpo3, Rhbdf1, Brd4, Mir9-2hg, Gm8096, Emc9, Eif2b2, Unkl, Stam2, Fmnl3, Ccl2, Lrrc8c, Gnb1, Tspan10, Rab22a, Trp53bp1, Arhgap6, Chst11,
Garre1, AU019823, Dhx33, Slc9a9, Bicd2, Shcbp1, Bola3, Bin3, Iqcb1, Ddit3, Gtf2h3, Zfp672, Parvb, Hmox1, Echs1, Cers5, Dnph1, Dtnbp1, Cttnbp2nl, Dock5, Erp29, Rps20, Btbd19, Prkag2, Ly6g6d,
P2ry12, Dync1h1, Alkbh6, Ints5, Trps1, Gid8, Slc25a5, Triobp, Nup210, Zfp184, Ddx50, Ncbp1, Nap1l1, AI480624, Gclm, Itgam, Slc35e2, Fam217b, Synj2, Snrpb, Kif3c, Mrpl15, Ccnd1, Ralgapa2, Mndal,
Dio2, Slc30a1, 5033423O07Rik, Cklf, Scarb2, Ngp, Ap2m1, Fus, Gcsam, Limk2, Asph, Erbb3, AI504798, Aldh18a1, Tnfrsf13b, Eif5a2, Arhgef12, Tmem9, Rbak, Pstpip2, 1700100M05Rik, Ube2g2, Galk2, Amfr, Grk2,
Camk2g, Dock9, Mdp1, Vash1, Inafm2, Ints7, Khsrp, Ykt6, Ehbp1l1, Rbbp8, LOC552904, Lonrf3, Rigi, 1700084F23Rik, Lgals3, Klf7, Chtf8, Zfp24, Klhl21, Ms4a7, Tax1bp1, Tnfrsf1a, Psme3, Dap, Hpgds,
Clec4d, Kcnk6, Fgfr1op2, Foxo1, Snhg14, Cd59a, Myo1d, Ppp1ca, Mid1, AI451250, Emb, Cept1, Commd9, Asf1a, Gm2a, AI596377, Mat2a, BM239715, Slc40a1, BM224656, Wtap, Ube2e2, Cdc50a, Pnpla6, Ankhd1,
Zcchc3, Rp2, 9330151L19Rik, Fam72a, Serf1, Kcna3, Slc25a36, Dmac2l, Kif5a, Ubqln1, Serinc1, Sdhaf2, Dcaf1, AA216953, Klhl42, Stard10, Fabp5, Med1, Ddx56, Ca8, Copz2, Kcnma1, Skic8, Psmg1, Mcm7,
Prpf19, Top2b, Ldlrap1, Zfp235, Sytl4, Epsti1, Coq3, Trnau1ap, BG094104, Ooep, Ntmt1, Arhgap11a, Selenot, Tfb2m, Smap1, Bcl7c, Pdzd8, Zfp764l1, 2700099C18Rik, Psd4, Cln3, Rbm33, Wdr5, Shmt2, Sephs2,
Ube2d2a, Med10, Med14, Hspa13, Cd55, Pik3r3, E2f4, Wdsub1, Spred2, Mboat1, Mrps17, BB211194, Asap1, 0610033M10Rik, Lztfl1, Nol9, Srsf1, BB371965, Ptpn1, A930005H10Rik, Appl2, Snhg5, Polr2j, Inka1, Rragd,
Ripor2, Hk3, Bst2, Ston2, Atp6v1a, Hmga2-ps1, Dnase1l1, Rock2, Hnrnpa1, AV255313, Mrpl3, Pld4, Gm8894, AI592954, Suclg2, Gad1, Cst3, Apex1, BM195608, Fam78a, Ate1, 5031425E22Rik, Ajm1, Arhgef40, Kcnj9,
Antxr2, Dek, Bmp2k, H3c1, BQ176646, Sema4d, Zmynd19, Med22, Kat2a, Rad23a, Cd38, Cfp, Coq10b, Pef1, Pnp, Flot1, Frrs1, D16Ertd472e, 5530400N10Rik, Cluh, Zhx1, Kdsr, C1qbp, Kctd1, Il1rl1,
Mzt1, Dbx1, Rxrb, Chil4, Gfra2, Ier3ip1, Nrde2, Itgav, Inpp5d, Zc3h8, Anp32e, Zfp526, Polr1a, Cemip2, Ddx17, Dcaf5, Megf10, Larp1, Hexb, Rsrc1, Nudt3, Ubap2, Manba, Mettl9, Zfp280d,
Mdh2, Dtx3, Prrc2c, Rab4b, Evi2b, Ro60, Tyrobp, Nsf, Ikbke, P2ry1, Fbxw8, Opa1, Utp4, Phf2, Phip, Tlr8, Vezf1, Gtf3c2, Rexo4, Ampd2, BB114415, BM240862, Atmin, Atp5f1b, Rlim,
Selenoi, Banf1, BI990622, Snrpf, Exosc4, BB235876, Setd7, S100a4, Fbxl6, Trpc6, Spin1, Usp40, Picalm, Il12rb1, Foxj2, Dock7, Arpc5l, AW546666, Arglu1, Eif2s2, Cstf2t, Obscn, Hint3, Tbc1d12, Vps37c,
BB462614, Tial1, Lyn, Gga2, Nasp, Prkab1, Polr3c, Angptl2, Kif4, Wfdc17, Rpl17-ps9, Pld3, Btbd1, Tle4, Flrt3, Sytl2, Rdh11, Nabp1, Pnisr, Chchd1, Gk, Rasal1, Nmur1, Tram2, Rcor2,
AW553216, Poldip2, Dmap1, Npepps, Gsap, Atxn2l, Dock11, Ift74, Ppil3, Sh3bgrl2, Hmces, Fcgrt, Arhgap28, Brd1, BE952593, Mtrf1l, Naga, Cdk16, Zfp148, Penk, LOC100504949, Eef1e1, Jade1, Abi3, BG144294,
Tubb4b, Hsd17b7, Fnbp1l, Ifi209, Tm7sf2, Cacna1c, Cnppd1, Serpine1, Psap, GM4694, Ear12, Pum1, Cox7a2l, Pecam1, BM239481, Crlf3, Josd2, Rab6a, Gh, Sfxn1, Ncor2, Acvr2b, Itgal, Exoc3l2, Ap1b1,
Zfp790, Eda2r, Hgh1, Rbm34, S100a9, Msh6, Slc35b3, Adipor1, Cyp2b10, Kank3, Chchd10, Gabpa, Ly6c2, Plekha3, Tnpo2, Tia1, Daam1, Hdac5, BM246546, Sod2, Src, Nprl3, Trmt112, Ppp1r21, Nop53,
BC003304, Ccdc177, Prkd3, Gnpda1, BB467267, 6330409D20Rik, Actl6a, Sertad2, 9530059O14Rik, BB826262, BB764453, Bahd1, Bcr, Supt20, Bbx, Mmgt2, Gclc, Bop1, Casp12, Ankrd17, Ctnna3, Lrrc8b, Lcmt1, Dkc1, Izumo4,
Rtf1, Pex3, Rps24, Ctsb, Elf2, Prpf4, Ccr9, Snx16, Ttll11, Lzts2, Tbl3, AW488249, Lsm11, Ska2, Apol11b, Arhgef17, Zmiz1, Creld2, C78878, Mpp2, Gm8801, Gpm6b, BB168460, Hk1, Myct1,
Ncoa4-ps, Ppp1r16b, Nck2, Miga2, Cnot11, 1440304_AT, Lasp1, 2900069G24Rik, Plrg1, Hemk1, BM240122, BM237919, Cstf3, Cdk5r2, Neat1, Sertad1, Nomo1, Nr2c2, Nsd3, 2510002D24Rik, BB319311, Bag1, Milr1, Las1l, Syngr1,
BB157573, Kdm5b, Ogfod3, AW547545, Ptprc, Atf2, A430105D02Rik, Dlg2, Necap2, BM239037, Hsdl1, Ltv1, Niban2, Slc12a3, Arf5, Ube2f, Esrra, Pdzph1, BB470737, Runx3, Rps27rt, Surf1, Txndc5, C030013E06Rik, Zfp9,
Mynn, AW553331, Nudc, Nuf2, Ythdf1, LOC630855, Snrnp70, Pvt1, Mrpl16, Adcy6, Ankrd11, Caml, Ccdc107, Bzw2, Dnajc9, Tnfaip1, Brd3, Ece1, Rmnd5a, Dnmt3a, Bcap29, Ubiad1, AK016596, Ddah2, BQ101405,
Slc6a6, Lypd1, Pear1, Zfp395, Adcy5, AW120824, Ralgps2, Krt42, C85445, Oip5os1, Fam185a, Acap1, Sat1, Ddb2, Ghitm, Trem2, Eif4enif1, Taf1d, Ncor1, Eif1a, BB463681, Itsn2, AA409587, BB228703, Spire1,
Supt4b, Lrwd1, Tmem38b, Mcts1, Camk1, Ier2, Rbl2, Noazfp, 1300002E11Rik, Pea15a, BB458938, Dyrk1a, Hexa, Gm15708, AW909042, Cmas, AV023631, Mrps33, Arih1, AK020571, Nln, Capza2, Hinfp, Higd2a, Tcp1,
F10, Galnt1, Gpam, Ankib1, Derl2, Cdca8, Stom, BB051025, Rnmt, Fkbp3, Pitpna, Zzz3, Macrod1, Ang, Sla, BI076717, Eif2s3x, Slc25a28, Jak1, Edf1, Jun, Swsap1, Trim12a, Smim10l1, Cxxc4,
Ninj1, Map1lc3b, Tnks, Rpa1, Mansc1, Spin4, Specc1, Rybp, Selenos, Creg1, Psmf1, Trp53inp1, Polr2g, Fdft1, Ceacam1, Ndufa6, Col18a1, Golga4, Gm10052, Dhx38, Gypc, Hhex, Ctsh, Haus8, Cspg4,
1435129_AT, Fcgr4, Cstf1, Map3k2, Gata2, Rbpms, Dgka, BB225226, Tmem201, Ptp4a2, Rfk, Abca7, 9030425L15Rik, Atxn7l1, Ace2, Setd1a, Akt3, Pdgfc, Gm3924, Lamp2, Myom1, Exosc2, Ftsj1, Pdcd11, Fbxo5,
Erich3, Eif3f, P4ha1, 1700025H01Rik, Pfkfb3, Med13, Ccdc160, Canx, Pip4p1, BQ177031, Gtf2i, Ppy, Slc35b1, Hmgb2, Btf3l4, Pon3, Ahcy, Pip5k1b, BB538816, Arid3b, Vps33b, Tfpi, Itga6, Anxa1, Pink1,
Tmem208, AU021025, Sf3a3, H2az2, Tpra1, Vps52, Haus4, BB534083, Pecr, Rnf149, Aspm, Pdlim1, Zfp445, Mcpt2, Ddx6, Mylk3, Cotl1, Pck2, Gramd4, Akap19, Alkbh1, Hmgb3, Kdm5a, Prmt2, Arhgef1,
Cpa3, BG076276, Nmd3, Arhgef4, Rnf217, Tuba8, Plxnb3, 9030419F21Rik, Ptpn2, Creb3, Tcf25, Cbx1, Bicd1, Mrc1, Rpl10a, Cxcr4, AI593442, Iars1, Gstm1, Fance, Cenpn, Slc37a2, Eif4ebp2, Gnaz, Stat3,
Tardbp, Pygb, Rhbdd2, 2010109K09Rik, Tatdn3, Tug1, Wdr89, Dpysl2, Acadvl, Plaat3, Prkaa2, Atg16l1, Imp3, Nopchap1, Stk38, Alkbh3, Scd2, Hint2, Ogt, Hnrnpa3, BB200905, Itgb1, Spn, Slc16a6, Rwdd2b,
Hecw1, Tmem41b, 1700101I19Rik, BM222179, A430027H14Rik, Snu13, Myc, D1Ertd259e, Cul7, Dusp19, Tedc2, Slc2a8, Idi2, Ncapd3, Bltp2, Vcl, B2m, BB307636, Slc30a5, Usp18, Cbll1, Gipc2, Prps2, Scamp2, BM238972,
Smarcc1, Pak1, Stfa3, Rexo2, Nucleolin, Mink1, Tpi1, Frk, Rab40b, Fcrl1, Glmp, 2610005L07Rik, Sack1d, Gsk3b, Gbp6, Il7r, Nucb1, Selenon, Peak1, Eif3h, Lman2l, BM199557, Anxa7, Sdcbp, D4Ertd76e,
Nherf2, Prkcsh, Cstdc2, Zfp747, Ccdc61, Hipk1, Rnf145, Irf9, Blzf1, P2rx4, Nbea, Sptbn1, Snapc3, Cuedc1, Bub1b, Ufc1, Ncaph2, Entpd1, Pnn, Tspo, Snrpa, Scd1, BE948993, Mylk, Syce2,
Pik3ip1, Mfsd6, AA388235, Gna11, 4930513N20Rik, Pdia6, Ndrg2, Vars2, Pold3, Epn2, Nol6, Kmt2c, Pmvk, Aga, Pdik1l, Sri, Plxnb2, Zfp608, Oasl2, Pheta2, Chchd4, Dab2ip, BB794719, Rgs2, Cnot9,
Pou2f2, Csnk1g3, Tk1, Taf12, Ttll4, Mapk1ip1l, Ngrn, BB553832, Txndc17, Rbis, Mak16, Lrsam1, Msi2, St3gal2, Pdgfra, Myh1, Il17ra, Gimap9, Rad51ap1, Wdr11, Lipa, Palld, BB032580, Tubb2b, Cct4,
Cd164l2, Tmem37, Brcc3, Rab20, Tbcb, Prmt3, BG073884, Malat1, Serpina3i, Fip1l1, Mrps35, Pknox1, Wars1, Adgre1, 1700066C05Rik, Vat1, Lims1, P2rx1, Prr13, Sesn2, Pbp2, Wdr12, Pfas, Casp8, BQ033298,
Accs, Caly, Pole3, AW551891, Fxn, Draxin, Rgcc, Timm17b, Slc25a30, Cald1, Trim35, Mospd1, Nup54, 1458302_AT, Chid1, Cnot2, Hspb1, Rab2a, Trim8, Prkar2b, Sap30l, Zbtb11os1, Itfg1, Map1b, Cdk2ap1,
Tet2, Stmp1, Rsl1d1, Atg7, Hivep3, Ergic3, 4933404I11Rik, Usp24, Znhit1, Ncoa3, Ugt3a1, Arhgap9, Fam222b, Slfn4, Ifi47, Slbp, S100a13, Gstcd, Arap2, Cracd, Rnf11, BB490651, Mrpl52, Spta1, Insig1,
Usp1, Otud7b, Brix1, Mfhas1, Tsnax, Trappc5, Hnrnpu, Lmnb1, Fbl, Sf3a1, 6720475J19Rik, Acer3, Nrm, Ngdn, Arl6ip6, Snd1, Ctps1, Prkg1, BB353853, Copb2, Asap2, Tmeff2, Traf3ip3, Igf1r, Ruvbl1,
Grcc10, Khdc4, C1galt1, Baz1a, Fads2, Dnttip2, Actr10, Dpp8, Slc2a1, Mcpt1, BB131963, Nit1, Gbe1, Bst1, Ski, Skic2, Lypd6, LOC640746, Kmt2b, Kmt2d, Tdg-ps, U15647, Nudt8, Rad51, Txnrd1, BM243379, Tchp,
Adgrl2, Mlec, Tspan9, Fads3, B4galnt1, Utp11, Sgcb, Tssc4, Vps4a, Armc1, Isoc1, Zc3h12c, Mir17hg, Agtrap, Tsr1, Cox7c, Sp100, Ttc7b, Kantr, Prune2, Herc1, Phf3, Elovl1, Dnaja2, Hmgcs1,
Wipf1, Itpkb, Ms4a4c, D6Mit97, Dleu2, Tmpo, Gemin4, 2310035P21Rik, C9orf72, Gm6756, Pitpnm3, Rfx5, Tent5a, Ndst1, 4632427E13Rik, Ddt, Mgst1, Rae1, Selp, Srxn1, Rinl, Brat1, A930026B05Rik, Mtmr14, Dnaaf2,
Smc3, Il2rg, Ctnna1, Eftud2, Mboat7, S100a10, Abca5, Atic, Cdc73, Ahrr, Cyp1a1, Grhl1, Ccdc71l, S100a8, Dnaja1, Pomt2, Nfx1, Rasgrp2, Sfi1, Wfdc21, BE623396, Myof, Ahnak, Ccr1, Gphn, Ubxn11,
Tspan7, Pard3b, Xpo5, 1425471_X_AT, Ptch1, Rgs12, Dlst, Polr2b, Pggt1b, Fndc3b, Eif3m, Arl5a, Dusp10, BG073023, Hprt1, Fam220a, Fabp4, Idh3g, Pus7l, Tmed5, 1700063D05Rik, Dexi, Akap8, Slc19a2, Sesn1,
Hnrnpk, Yju2, Hnrnpab, Zfp422, Mxd1, Rhoc, Lpar6, Smc4, Fundc2, Slc25a11, Septin11, Cd72, Gltp, Pycr2, Klhdc2, Rad1, Zfp46, Cd48, Hsd3b1, Emg1, Samhd1, Rsrp1, Xpo6, Evi2a, Dnajb9,
Gpx1, Srsf7, Rnf4, Akap13, Znrd2, Czib, Tcn2, BB349325, Atp6v0d1, Bak1, BM202761, Degs1, Pttg1ip, Flna, Sack1g, Cdc16, Mrpl36, Pgam5, Pprc1, Zc3h7b, Fzd3, Rnf141, Zfp36, AIM1, Snrpc, Cndp2,
BM239869, Cep83os, BB053468, Cd14, Shq1, Wdr26, Yy1, D3Ertd740e, Fbxo9, Ciz1, Cmpk2, Wbp1l, Pign, Alcam, Nop58, Grwd1, Hibch, AV362907, Hba-a2, 4933436N17Rik, Cd24a, Ptgr3, Vkorc1l1, Leprotl1, 1110004F10Rik,
Emc1, Klhl18, Fam76b, Etf1, Mt2, BB454099, Maco1, Ptges3l, Tlr2, Nhp2, Ppan, Fuz, Endou, Rpa3, Coprs, Mtbp, Cdt1, Tspan4, Hat1, Cdc42ep5, Gask1b, Slc14a1, BG065719, Chil3, BB158104,
Fahd2a, Nek2, Endod1, Abcg2, Thoc7, Tuba1a, Mob1a, Gas5, Ankrd10, AA986860, Ggh, Tpm1, Phyh, Lpin1, Actr5, Dsp, Rpl13a, Kdm6a, Gpx4, Ostf1, Stard8, Trmt6, Fam120aos, Socs5, Usp3,
Eif2d, N4bp1, Mus81, Reep5, Sft2d3, Lars1, Rrs1, Rps6, Wdr44, St13, Ptgr2, BB126796, Neil3, AI426376, Sf3b3, Mars1, Sp1, Slfn5, Fcgr1, Ptger2, P4hb, Gsdme, Arhgap1, Snx10, BB409477,
H2-T22, Dnajb4, Btd, Snap29, Sp110, Ubtf, BB521034, Gp6, Cyb5r4, Zcchc7, AK003388, Atp13a4, Uba5, Copz1, Syngr2, Mkrn1, Ap4b1, Afg3l2, Nrdc, Pygl, Slc38a10, Peli1, Phka2, Slc1a5, Urm1,
Tap1, Larp4b, Rtcb, Trmt11, Abcf1, Cxcl1, Aen, Aqr, Dusp3, Vamp5, Rap1a, Rnase4, Rnf13, Myh10, Focad, Eif5b, B230114P17Rik, Stat2, Eps15, Gprc5a, Dhrs1, Kcnh7, Nfix, Egfl7, Gch1,
Ptchd1, Cdc42ep1, Cct6a, Map3k20, Prxl2a, Rnf115, Kif20a, Fat1, Grk5, Polr1d, Rnf6, Baz1b, Rbm6, Ddx24, Mlx, Cdc37l1, Cd1d1, Ctcf, BB315798, Niban1, Rad50, Rnf19b, Zfp622, BG067040, Dnajc3,
Matk, Eral1, Gpatch2, BF580235, Plxdc2, Tns1, Mark3, Phlda3, Srek1, Tarbp2, Zranb3, Fto, Stx11, Arhgap19, D9Ertd306e, Slc44a1, Clca1, Celf1, Arpc1b, Pttg1, Fnta, Gpn1, Smad5, 1425469_A_AT, Mbd2,
Polr3a, Sinhcaf, Wdr43, Pdcd10, Ptgir, Kcnk4, Dusp1, Polr2m, Ap4m1, Prpf40b, Mrpl38, Dnlz, Riox1, Sbds, AV233462, Hsd3b6, Ube2o, Ptcd3, Cops7a, Rreb1, Trim12c, B4galt1, Josd1, Thtpa, Mmd,
Slc25a1, Rdh10, Fchsd1, Fhl1, Dnajb2, BB485297, Psat1, Nfkbie, Supt16, Slc7a4, Naa25, Taf5l, Nfatc1, Snx9, Efcab14, BG069609, Nif3l1, Madd, Alg5, Usp45, Mrpl9, Tspan17, Sec22b, Inpp4b, Gtf2ird1,
Cdk4, Taf13, Eng, Atosa, Fxyd5, Mis18bp1, Mcm2, St3gal5, Tpsb2, Cpsf2, Ypel3, Ccnf, Klhl25, Trim25, Hdlbp, Tom1, Gnpda2, Lmnb2, Hspe1, Ttc5, Dtx3l, Jmy, Copg2, Ppwd1, Btnl9,
Rps27a, Gcn1, Fiz1, 4833439L19Rik, Gatm, Emp3, Fdxr, Nt5c3b, Steap2, Lrrfip2, Def8, Clxn, Cd44, Ints6l, Cst7, Fkbp5, Tfdp1, Esco1, Ebi3, Foxk2, Zfp598, Dnajc24, Aldh1l1, 4930577N17Rik, Mlkl,
Nek9, Acaa1b, Ctnnal1, Wdr20, Clk2, Bod1l, BG069664, Thrap3, Noc4l, Gdf15, Rragc, Gtpbp2, Ado, Tdp2, Uhmk1, C80258, Ino80, Nisch, Cct8, BB198529, Acot7, Sqle, Sema6d, Dse, Atp6v0a2,
Hsp90aa1, Def6, Snord104, Nnt, Bcar1, Ahsa2, Ginm1, BM120889, Uqcrfs1, 4632415L05Rik, Alg9, Gadd45b, Tes3-ps, Abca1, BG072093, Cks1b, Tmem158, Tlr13, Rrp1, Sirt2, Npc1, BG075643, Iigp1, Timm21, BB119158,
Usp32, Ppat, Npas2, BB079768, Me1, Tcf12, BE956919, Trib3, Cnot8, Hook3, Rbm4, Slc22a3, Mfsd12, Irag1, H2bc24, Rwdd3, Rpl27, Rbm3, BG072758, Abhd2, AW548720, Zfp414, Uba7, Atp1a3, BC062258, Ube2r2,
BB668084, Ifit3, Rbx1, Copg1, Ube2a, Decr1, Xpot, Uqcc6, Sec14l2, Tnfrsf19, Man2b1, Mvd, Elf1, Hspa5, Lrrc8d, Ltf, Mtres1, Zdhhc6, Rps25, Asf1b, Map7d2, Sdc2, AI790499, Cdipt, Stat6,
Mcm5, Hacl2, Farsb, Rabgap1l, Ddx54, Urod, Mycn, Erg28, Mvp, Wls, Hpgd, Synj1, Guca1a, Ssr4, Gramd1c, Tada3, Vamp4, Otud4, Tstd3, Tm9sf1, Dnaaf5, Kat7, Adamts1, Galns, Trim32,
Mthfd2l, Dhrs4, AI503482, BE200144, Rpgrip1, Txlna, Lcp2, Msr1, Mphosph10, Osbpl1a, Ndufb11, Cdk6, Hnrnpf, AI594688, Ubl3, Glb1, Rgs18, Eif4a1, 9930031P18Rik, Cd84, Entpd4, 5330406M23Rik, Nutf2-ps1, Ccnh, Pithd1,
Bmp8a, Prkx, Mybbp1a, Dpcd, Flrt2, Magee1, Naa15, Armcx3, Top1, Tmem167, BG073830, Pde7b, Rab27b, Ccdc159, Prdx6, Gkap1, Taok1, R3hcc1, Wdfy2, Cdc42se2, Derl1, Sh3tc2, Fhl2, Rtca, Gm11110,
Adap1, Gbp3, Zfx, Ccl25, A230061C15Rik, Zfp146, Gm1976, BI180598, Ifi203, St8sia4, Bcas3, Sod1, Usp46, Slc35b4, Rtp4, 9930017N22Rik, Pid1, Nol4l, Ero1a, Tbc1d9b, 3110018I06Rik, Garem1, Coro1a, Cd300a, Ndufb1,
Dvl1, Lpp, Tpp2, BI076863, Zyx, Vwa5a, Actr3b, Kalrn, Sipa1l1, Hpcal1, P2rx5, H2ac25, Rex1bd, Nmur2, Tek, Nol8, Dancr, BG076280, Rsl24d1, Calca, AW544264, 4930588G05Rik, Egln1, Ccbe1, BM116255,
Alad, Daglb, Cactin, Zranb2, Ndrg4, Lmo2, Hps4, Rnf128, Ugt1a1, Psmd11, BF455409, Gstt1, Wwtr1, Rftn1, Pdha1, Dnajb11, Gpr137b-ps, Tmem164, Snrnp40, Wnk1, Adra2a, Il10ra, Mbtd1, Cdca7, Mid1ip1

Gene list: gata1 15860665 megakaryocytes lof mouse gpl1261 gds1245
Study: GDS1245
